Organism: Homo sapiens
Source: Enrichr library L1000 Kinase and GPCR Perturbations
Set type: genes differentially expressed after knockdown, knockout, mutation or overexpression of the named gene
Resource: https://clue.io/

Up-regulated or higher (300):
MMP17, PDE7B, PDK2, IL3RA, ALDH6A1, DUSP21, HS2ST1, TEX13A, OR3A3, BAK1, ZNF518A, CEP41, GABARAPL2, ALDOC, NDUFAF4, RNASE2, LOC100128640, RCVRN, BAZ2A, CHRM4, CDC27, ARHGEF15, CRHR2, GJB4, ATP5PB,
GPR31, BTN3A1, ZCCHC10, IFNA17, HCG9, DNASE1, MED12, EFNA2, MTSS2, HCFC1, PPP1R10, NCR1, ATF6, GNAT2, LINC00474, SIGLEC5, MAPK4, SEC31A, NCF4, ZNF654, JADE2, SPC25, SLC12A6, RGS6, CCDC86,
GAST, MFAP1, PLN, REG1CP, SCGN, CPA1, ABCD2, PGS1, IL15RA, PAMR1, RBM6, IL18R1, LOC157562, TMEM70, LCMT2, RBMXL2, ZNF335, IKZF4, CAPN10, PRSS12, CNNM2, SLAMF1, SNX29, INTS1, NAIP,
ATXN8OS, FTSJ3, NOL10, NCF2, SLC9A3, LAIR2, MED13L, MED25, KMT2D, ETV3, BMP2, PNLIPRP1, INO80D, PIGB, HLA-DRB4, RLF, ADAMTS7, MECP2, UNC45A, NUPR1, ASIC2, PSG11, PLEKHG3, PLAC4, KDM4A,
TEP1, CACNA1E, IFT38, DGKB, OXCT2, ATN1, RPS14, KCNJ5, ADORA1, ERN1, SEC63, HOXB1, LPCAT3, ZNF814, TAAR2, SHH, RING1, CTLA4, ZNF770, DCUN1D2, LRRC1, MAPK10, HOXA3, SHC1, ELP4,
KLHL29, TNFRSF9, CHRNE, ACRV1, MAPK8, AKAP17A, MEFV, BMP3, PAX1, FAM234B, RPUSD2, GH2, SREK1IP1, CRB1, DLX4, SOCS1, ZNF816, ATOSB, HS6ST1, ALDH1L1, ECEL1, CELA2B, MTMR10, CACNB2, NEU3,
FLJ11710, HTR3B, RBMS3, TLN1, PRMT7, KLF11, SUSD4, SLC26A1, TSNAXIP1, PTENP1, KIAA1654, ATP4B, TBC1D30, DRD1, TREH, CXXC4, CSF3, CD40LG, DPP4, TMEM8B, PARD6B, CHAT, ASIP, GUF1, FBXW10B,
RNGTT, CRYZL1, N4BP2L2-IT2, BAIAP2L2, SLC4A5, ADAMTSL4, PCNP, SSTR3, CSH1, TPSD1, MBD1, SGCD, CUL1, KLC2, ETV2, RPS17, SCN8A, CFAP70, TRIT1, SYT12, ADRA2B, EMILIN2, OSGIN2, HBEGF, RFX1,
EFR3B, RMND5B, TBXA2R, SERPINA3, CADM3, CACNA1C, MS4A5, SLC12A4, LENEP, MRPS18A, TTC38, MAS1, TRAF1, C9ORF38, SLC5A7, VANGL1, COQ8A, PAX7, BMP8B, NR2F6, IFNA7, USP15, DKC1, RRN3P1, TSHB,
NPVF, CDHR5, MST1L, TSPO2, SIGLEC8, PRDM10, EIF3J, NR5A1, LRRC37BP1, DNAH3, IFI44, DUX4L8, PCDHB12, NOTCH3, LOXL3, BMP10, PREX2, BMX, SNRNP70, TAS2R14, TBX6, SP100, TUBB7P, WAC, RBM39,
PHF10, TAPT1, DCAF1, TRIM52, H2BC15, TAF1, GPR162, ITPKA, NR6A1, KLRD1, TAS2R7, CSHL1, MAP3K7, RUBCN, KCNJ6, TAC3, RAB11B, SLC22A4, HCG4B, POLR1F, INVS, SMAD5-AS1, H4C1, TARS2, IGF2-AS,
EMX1, PSMD5, LOC100093698, KLF15, UNC5C, UCHL5, CELA3B, ZNF415, LINC03124, KCNC1, TJAP1, CEP83, USP27X, HLCS, SLC12A5, ATP5F1A, CASP4, COBLL1, FAM215A, PAWR, TEX41, LOC100131532, EPB41, KIF26B, ZFR

Down-regulated or lower (300):
NPAS3, OGG1, SPAG9, SCIN, EDF1, GFOD3P, CHST15, LRRC75B, C11ORF48, CYP2R1, HSP90AB1, GIPC1, TEX264, PGRMC1, TOP3A, RANBP10, HMGN1, ATP5IF1, BMPR1B, NKX2-8, ANKRD13C-DT, SLC35A5, RNF40, FHL3, PDLIM7,
BCL3, DUSP14, PAAF1, GNAS, PLA2G2D, FOXO3, SEM1, SPTBN2, DLG4, ARAF, FIP1L1, ANAPC15, NLGN1, TLL1, ZNF227, ANTXR1, ZWINT, PYCR3, ZNF174, SEC14L4, ANKS1A, MAZ, CD22, KRT8, VAX2,
MRPS34, ATP1B1, EDA2R, APH1B, BRF1, GAPVD1, IFNA6, OFD1, PBLD, NIN, ARSD, OXA1L, RPLP1, CDK5, TAOK2, ZNF821, PIDD1, TP53TG5, CD177, PIN1P1, CAMLG, NUP205, STOML2, TMEM248, KAZALD1,
RPS28, SMAD6, CT62, ARHGAP33, GDF15, DCAKD, PRKACG, SGCB, C1orf174, CCDC88C, CENPI, KPNA2, TMPRSS2, SLC22A6, TRAFD1, PSD, MLEC, NIPA2, HMGXB3, PUF60, CABP5, SCAMP2, PCDHA10, FABP2, PLK4,
GLB1L, RMI1, NAA80, KIFBP, AICDA, GPR135, NGLY1, NRDE2, GZMM, HOXB3, REXO4, ZFP64, RPN1, CDC23, CCDC28B, HGC6.3, COTL1, NME3, NRIP2, RAN, EVPL, PAIP1, PLEKHH3, CBLL1, ADRB2,
ANKS1B, ZNHIT3, ARMC7, PLEKHA5, ULBP2, MSL3, TLE6, GTF2IRD1, TOR1A, KHK, GALK2, HUNK, ATP6AP2, HLA-DMA, SLC35E1, SIM1, UBB, LCMT1, BPNT2, F12, SYT1, CCT2, TM2D3, KCNA3, DEXI,
ABI1, IARS2, RPS15, SMIM14, FAM110D, TNPO3, MGAT1, RPL15, ENTPD2, ALKBH4, TPI1, NUP50, PAFAH2, TMEM80, PRKAA2, MYO1B, MSRB1, NADK, TFPI2, SAMD4A, RNF7, HCN2, CCDC91, MED14, TBCCD1,
CPLX2, CDC42BPB, XYLB, PLEKHB2, ATP2B3, DPYSL4, BTN1A1, POU6F1, PTPRS, SACK1E, NAP1L4, OSGEPL1, ATP6V0A2, NAPG, MTHFR, RPS2, TBXT, CA5BP1, GOLGA7, VWA7, ZNF419, TSPAN1, SPG21, CD68, PODXL2,
ZCCHC24, TTC28, LEPROTL1, CLN5, RCN2, TMEM165, ZNF484, ZNF177, IL18RAP, LRP3, KIAA1661, ANKRD7, ADCY10, ZNF783, GP1BB, SLC35B1, PEPD, RECQL5, ARNT, CDKN2B, RER1, TTLL5, SAC3D1, GLI1, ASCC3,
RAD51B, MAP6D1, EMC3, TUBA4A, PPIL6, SLC16A8, PRDX1, SAP30L, NEFL, SETD2, CGREF1, ERCC6L, BCL2, PTGDR, PLSCR4, WNT8B, ZNF234, TMEM121, HEG1, IL16, NUP188, KCNC4, HSPB1, CADM4, TBC1D9B,
PGM1, AP5S1, EIF2AK1, UMOD, BBLN, COPS7B, NIPSNAP1, MYL6B, ZNF286A, LINC00260, SNX11, MOS, CRYBB2P1, DYRK1A, BRD3, GTF2F1, CEPT1, GATD3, POTEKP, LBH, TBX2, CTF1, VSIG10, BUD31, NPEPL1,
LRRC47, VSTM4, CPNE7, ZGPAT, GPS1, CYP2F1, GP9, ACSL6, SHISAL1, FAM53B, CCL21, LOC81691, CLTA, SPG7, EXOSC2, LCT, ILKAP, PSMC2, CFDP1, IMP3, ACP5, MAPK3, PIK3R4, VEGFB, ZNF3

Gene list: PRKD2 knockdown 96h A549
